Gene set: BRD-K15898103
Species: Homo sapiens
Database: Harmonizome dataset LINCS L1000 CMAP Chemical Perturbation Consensus Signatures
Set type: small molecule perturbation
Association: gene-small molecule associations by differential expression of gene following small molecule perturbation
Measurement: gene expression by L1000 assay

Increased expression (237):
GALNT6 P2RX4 HPSE2 SLC35H1 AKT1 SERPINA1 PCBD1 ITIH5 LAMA2 ZNF536 GTPBP3 RET SPINK5 CDHR5 DNPEP PTCH1 DEFB4A EMID1 GABRE WBP4 HTR3A ERC2 ZNF551 MAP3K12 CHRNB3
CCDC85C CXCL14 PMVK HNRNPA3 MMP26 LGALS3BP SERPINA5 SOWAHC UNC119 F2RL2 FMR1 LIMS3 CHODL LAMC3 MYO15A OAS3 SFTPC NAP1L1 FDXR HOXB7 SPRY2 MATN2 SEC61A2 PGRMC1 SLC34A2
KRT1 MFAP4 TMEM140 RMND1 ZNF706 ANOS1 ZNF770 SNCG SPON2 HEATR1 CDCA4 TIAM2 FRMPD1 PSG1 IGF1 ARHGEF5 NOL8 ADCYAP1R1 OLA1 ADAM17 FOXP3 CEP112 SHBG EDEM2 PMAIP1
RPS6KA1 NFIB CARD10 PALMD P2RY6 DSG1 NAA10 GDF10 PTGER4 IL36G OR2C1 CARHSP1 KLK7 CTBP1 ACVRL1 NAT9 RBM34 ITGB4 SEMA3G KLHL28 PGBD5 CAVIN2 TNFSF14 DENND3 PCSK6
EXPH5 RGCC TRIM9 FBN2 BDH1 RNASET2 HMHB1 NT5C CD70 PWP1 MAPK13 KCNMB3 CIAPIN1 MAGEA1 FKTN TPH1 MTUS1 INHBC LIMS1 LAMP5 RNF39 DDAH2 KDM4B HSPA12A FLRT3
COX5B HAUS7 BABAM1 FBXW4P1 ACSF2 ENTPD1 SFTPA2 SYNGR2 RUNX1T1 TREX2 KCNMB4 POLH DSG3 FANCA SLC17A4 SAP30BP ADGRG1 ABCG4 BCL7C TRH IL36RN PNPO TNFSF10 TMEM120B AHNAK2
MRPL34 ARHGEF3 SFTPB VDAC1 QPRT IL20RA ACSM1 FANCE IRGQ HOXD1 MYO15B FLT4 PLPPR4 HEY1 KIF5A LRRC20 MT4 FGFR1 PPIC TFAP2C ZNF529 SPON1 SUB1 KLK6 GPR157
PROCR PDE3A TSHB UNC45A DGCR6L SCCPDH CCL2 SPIDR PMCH ZSCAN9 HMGCL KLK8 CDC42EP4 PRKD2 OR10H1 TRPC6 NEFM MEGF8 PPEF1 CHRNA6 IKBKG NRG2 TMEM53 ZNF428 SERPINB1
HOXB5 ALLC ZSCAN2 SEMA3C CDSN NOD2 NR2F2 NEURL1 KXD1 TSHZ2 SLC27A2 UBL4A PON2 FAM13B INO80D ATP2C2 CCDC91 VWA1 NRXN1 CD226 AMDHD2 SLC18A2 CCR8 SLC18A1 EDN1
IVL CHAD QTGAL FBXO2 TRIOBP OSR2 BHLHE41 ARHGAP15 PGS1 CYP2W1 SDC1 TCHH

Decreased expression (199):
NAA50, SRF, PRUNE1, TM9SF2, RRAGA, ATP2C1, UBE2Q1, MTREX, GCNT2, ATXN10, DHPS, H2BC21, VEGFC, VAV1, POFUT2, GRHPR, DHX29, MEPE, PSME4, SATB1, SCN4A, B4GALT1, BECN1, HAS2, MAP2K4,
BRD1, PPP2CB, SLC30A5, PICALM, ARCN1, MAPK1, PAX9, ZNF281, KDELR2, MYO10, RAC1, SF3B2, LRRC15, B4GALT3, SHQ1, ITCH, ATP6V1A, EN1, CERK, USP21, KHSRP, BTF3P11, NKX2-2, CAPN1, FYN,
NOTCH2, GFPT1, ADNP2, TRAPPC11, POLDIP3, ODC1, AARS1, NPTN, ING2, SYNE1, BARX1, WRN, RSU1, DYRK1A, USP24, H1-2, DGS2, ATP4B, USP1, P4HA1, FBXW11, DRAP1, KIF4A, EPHX2, PDE8B,
FAM171A1, SETX, ALG6, CDC25A, CD2AP, TBC1D1, DNAL4, ERCC6L, POLR1C, MAD2L1BP, HOXA1, CPSF7, RAF1, TOR1AIP1, CLASP2, ALDH1L1, DBF4, SERPINE2, RASA1, TAF7, CAB39, RYK, GLG1, SLC20A2, TPM1,
NUP133, PLOD2, MIOS, RERGL, SLC37A4, TATDN2, CLASP1, MED20, MARS1, NBR1, BIK, HDAC2, CLSTN1, EHD1, ACTL8, LMO7, BMP8A, DGKD, POLR2B, TPST2, MALT1, RRP1B, TVP23B, PSME3, ARIH2,
MAP2K1, PRSS8, NIT1, INTS6, DDI2, ETV7, SELPLG, NAXD, NEO1, CGGBP1, HIPK3, MAPK1IP1L, TIAL1, CTSB, TADA3, CBFA2T2, PLAA, ADAMTS2, TRIP12, HMGB2, NAA11, ERMP1, CSDE1, ANKRD12, WASF2,
PBX2P1, FBXO7, IAPP, GTPBP1, MYL1, CCNB1IP1, KPNA6, SLC25A17, ACTR2, BNIP3, EIF3D, CYTH1, NUP155, APBA2, UAP1, KLHL21, FBXL14, LTBP1, RSPH14, SEC24B, SRRM1, ATP4A, TERF2, CRHR1, RBM4,
TNFSF13, SMC4, KCTD5, RIPOR2, DENND4B, BTAF1, POLE, CEP55, PRRX2, RTN3, RNASEL, FAM149A, DESI1, RGS13, UBE2C, CDC73, GALNT3, S100A8, GLS, KIF2C, EPHA2, APP, TBC1D5, UBE4B
